Gene set: CRCGN013_HEPG2_24H:P20
Species: Homo sapiens
Database: Harmonizome dataset Carcinogenome Chemical Perturbation Carcinogenicity Signatures
Description: 2,4-dinitrotoluene 19.8 um perturbation at 24 h in HEPG2 (Carcinogenome)
Set type: small molecule perturbation
Association: gene-small molecule perturbation associations by differential expression of gene following small molecule perturbation
Measurement: gene expression by L1000 assay

Increased expression (38):
- LCN2 (lipocalin 2)
- CIAO3 (cytosolic iron-sulfur assembly component 3)
- LOC122526780 (uncharacterized LOC122526780)
- ABCC5 (ATP binding cassette subfamily C member 5)
- EPHA3 (EPH receptor A3)
- PLS1 (plastin 1)
- E2F2 (E2F transcription factor 2)
- EVL (Enah/Vasp-like)
- SMARCD2 (SWI/SNF related BAF chromatin remodeling complex subunit D2)
- PPARG (peroxisome proliferator activated receptor gamma)
- NUDT9 (nudix hydrolase 9)
- HLA-DMA (major histocompatibility complex, class II, DM alpha)
- NSDHL (NAD(P) dependent 3-beta-hydroxysteroid dehydrogenase NSDHL)
- ANO1 (anoctamin 1)
- ADRB2 (adrenoceptor beta 2)
- DYRK3 (dual specificity tyrosine phosphorylation regulated kinase 3)
- TBP (TATA-box binding protein)
- SNAP25 (synaptosome associated protein 25)
- TIAM1 (TIAM Rac1 associated GEF 1)
- BACE2 (beta-secretase 2)
- POLE2 (DNA polymerase epsilon 2, accessory subunit)
- NFATC4 (nuclear factor of activated T cells 4)
- FOS (Fos proto-oncogene, AP-1 transcription factor subunit)
- CXCL2 (C-X-C motif chemokine ligand 2)
- PSMG2 (proteasome assembly chaperone 2)
- CCNF (cyclin F)
- PPP4R1 (protein phosphatase 4 regulatory subunit 1)
- CHEK2 (checkpoint kinase 2)
- SIRT3 (sirtuin 3)
- GRM2 (glutamate metabotropic receptor 2)
- IKBKE (inhibitor of nuclear factor kappa B kinase subunit epsilon)
- SYN1 (synapsin I)
- VGLL4 (vestigial like family member 4)
- SATB1 (SATB homeobox 1)
- RERGL (RERG like)
- DLX6 (distal-less homeobox 6)
- HHAT (hedgehog acyltransferase)
- RBMS3 (RNA binding motif single stranded interacting protein 3)

Decreased expression (30):
- CNDP2 (carnosine dipeptidase 2)
- RAI14 (retinoic acid induced 14)
- TARBP1 (tRNA guanosine 2 -O-methyltransferase TARBP1)
- PCNA (proliferating cell nuclear antigen)
- CCNB2 (cyclin B2)
- CCNB1 (cyclin B1)
- NRIP1 (nuclear receptor interacting protein 1)
- COG7 (component of oligomeric golgi complex 7)
- IARS2 (isoleucyl-tRNA synthetase 2, mitochondrial)
- SLC7A5 (solute carrier family 7 member 5)
- CRELD2 (CRELD disulfide isomerase 2)
- ST6GALNAC2 (ST6 N-acetylgalactosaminide alpha-2,6-sialyltransferase 2)
- RALA (RAS like proto-oncogene A)
- TSEN2 (tRNA splicing endonuclease subunit 2)
- MACF1 (microtubule actin crosslinking factor 1)
- EIF5 (eukaryotic translation initiation factor 5)
- TRAP1 (TNF receptor associated protein 1)
- MAP7 (microtubule associated protein 7)
- HERPUD1 (homocysteine inducible ER protein with ubiquitin like domain 1)
- RRP12 (ribosomal RNA processing 12 homolog)
- CRK (CRK proto-oncogene, adaptor protein)
- DERA (deoxyribose-phosphate aldolase)
- CTSD (cathepsin D)
- TCEAL4 (transcription elongation factor A like 4)
- GRB7 (growth factor receptor bound protein 7)
- MRPS2 (mitochondrial ribosomal protein S2)
- TOR1A (torsin family 1 member A)
- HOMER3 (homer scaffold protein 3)
- ADAP2 (ArfGAP with dual PH domains 2)
- KLK8 (kallikrein related peptidase 8)
